CPC020 VCAP 24H-medrysone-10.0
Homo sapiens, Enrichr library LINCS L1000 Chem Pert

Set type: genes differentially expressed after treatment with a drug or compound
Resource: https://clue.io/

Up-regulated or higher (18):
- ABL1 (ABL proto-oncogene 1, non-receptor tyrosine kinase)
- ATRX (ATRX chromatin remodeler)
- CCDC144A (coiled-coil domain containing 144A)
- CDC40 (cell division cycle 40)
- GCLC (glutamate-cysteine ligase catalytic subunit)
- HUS1 (HUS1 checkpoint clamp component)
- IGFBP1 (insulin like growth factor binding protein 1)
- LIMCH1 (LIM and calponin homology domains 1)
- MAP2K7 (mitogen-activated protein kinase kinase 7)
- MAU2 (MAU2 sister chromatid cohesion factor)
- ME2 (malic enzyme 2)
- MOG (myelin oligodendrocyte glycoprotein)
- NAXD (NAD(P)HX dehydratase)
- NOTCH1 (notch receptor 1)
- P2RY13 (purinergic receptor P2Y13)
- PIGB (phosphatidylinositol glycan anchor biosynthesis class B)
- PKIG (cAMP-dependent protein kinase inhibitor gamma)
- PLS1 (plastin 1)

Down-regulated or lower (25):
- STAT5B (signal transducer and activator of transcription 5B)
- DUSP3 (dual specificity phosphatase 3)
- ATP8B2 (ATPase phospholipid transporting 8B2)
- CKLF (chemokine like factor)
- MYL9 (myosin light chain 9)
- ACTB (actin beta)
- CES3 (carboxylesterase 3)
- OXCT1 (3-oxoacid CoA-transferase 1)
- IL1B (interleukin 1 beta)
- CIAO3 (cytosolic iron-sulfur assembly component 3)
- BCAR3 (BCAR3 adaptor protein, NSP family member)
- ARL4C (ARF like GTPase 4C)
- C2CD2 (C2 calcium dependent domain containing 2)
- CALM1 (calmodulin 1)
- ITGB5 (integrin subunit beta 5)
- ASB1 (ankyrin repeat and SOCS box containing 1)
- GPATCH3 (G-patch domain containing 3)
- IL27RA (interleukin 27 receptor subunit alpha)
- GFI1B (growth factor independent 1B transcriptional repressor)
- BTN3A1 (butyrophilin subfamily 3 member A1)
- ATP5MJ (ATP synthase membrane subunit j)
- PSME2 (proteasome activator subunit 2)
- RRP12 (ribosomal RNA processing 12 homolog)
- LAGE3 (L antigen family member 3)
- DEGS1 (delta 4-desaturase, sphingolipid 1)
